# Genes Up-Regulated In Human Asymptomatic HD BA9 Vs HD Caudate GSE129473

Organism: Homo sapiens
Source: Enrichr library HDSigDB Human 2021
Set type: gene signatures collected for Huntington's disease research
Resource: https://www.hdinhd.org/

Genes (783):
AACS, AAK1, ABCC12, ABCC8, ABCG4, ABCG8, ABRA, ADAM11, ADAM19, ADAM32, ADAP1, ADCY1, ADCYAP1, ADGRA1, ADPRHL1, ADRA1B, ADRA1D, ADRA2A, ADTRP, AFF2, AFP, AGAP1, AGRN, AHNAK2, AHRR,
AKAIN1, ALDH8A1, AMPH, ANK1, ANKRD24, ANXA8, ANXA8L1, AP3B2, APBA2, ARHGAP28, ARHGDIG, ARHGEF25, ARHGEF28, ARHGEF3, ARL15, ARL4C, ASB2, ASNS, ASXL3, ATP6V1G2, ATP8B1, ATRNL1, ATXN7L3, AUNIP, B4GALNT3,
BAIAP2L2, BARX2, BASP1, BCAP29, BDNF, BEAN1, BEND5, BEND6, BHLHA9, BHLHE22, BICDL1, BICDL2, BMERB1, BMP3, BNIP5, BRINP2, BRSK2, BTBD3, BTC, C1QL3, C2CD4C, CA10, CA4, CABP1, CABYR,
CACNA1F, CACNA1G, CACNA1I, CACNB3, CACNG7, CADPS2, CALHM1, CAMK2A, CAMK2D, CAMK2N1, CAMKK2, CAMSAP3, CARTPT, CASQ1, CBLN1, CBLN2, CCDC136, CCDC162P, CCDC177, CCDC3, CCDC68, CCDC85A, CCK, CCKBR, CCND2,
CD101, CD244, CD6, CDC42SE2, CDCA5, CDH10, CDH13, CDH22, CDK14, CDK16, CDK18, CDKL1, CDRT4, CELF6, CENPF, CERKL, CFAP206, CFAP52, CHD5, CHGA, CHN1, CHRD, CHRFAM7A, CHRM3, CHRNA2,
CHRNA4, CHRNA7, CHST1, CHST8, CKMT1A, CKMT1B, CLDN16, CLDN4, CLMP, CLSTN1, CLSTN2, CNGB1, CNGB3, CNIH3, CNRIP1, CNTN3, CNTN4, CNTN5, CNTN6, CNTNAP1, COL20A1, COL22A1, COL23A1, COL26A1, COL5A2,
CPEB1, CPEB3, CPNE4, CPNE7, CPNE9, CREB3L1, CREB3L3, CREG2, CRHBP, CRHR1, CRTAC1, CTXN3, CUX2, CXXC5, CYP26B1, DAB1, DACT3, DAGLA, DBNDD1, DCAF6, DCBLD1, DEPDC5, DGKZ, DHRS7C, DIRAS1,
DIRAS2, DMRT3, DNAJC5G, DNM1, DOC2A, DPP10, DPP4, DRGX, DSC1, DSG3, ECM1, EFHD2, EFNA5, EHD3, EIF4E1B, ELAVL2, ELAVL4, ELOVL6, EMILIN3, EML6, EMX1, ENC1, EPB41L3, EPDR1, EPHA3,
EPHA4, EPHA5, EPN3, EXTL1, FABP3, FABP7, FAM131B, FAM162B, FAM163B, FAM171A2, FAM217B, FAM3C, FAM81A, FBLN7, FBXO27, FBXO40, FBXW7, FEZF2, FFAR4, FGF5, FGF9, FHIP1A, FHL2, FHOD3, FLT3,
FMN1, FOXD4, FOXD4L1, FOXD4L3, FOXD4L4, FOXD4L5, FOXD4L6, FPGT-TNNI3K, FREM1, FREM3, FRS3, FSD1, FUT1, FXYD6, FXYD6P3, FXYD7, FYB2, GABBR2, GABRA3, GAL, GALNT14, GALNT9, GALNTL5, GARNL3, GDF7,
GFOD1, GFRA2, GGT7, GLRA3, GNAS, GNAZ, GNG13, GNG2, GPR153, GPR162, GPR22, GPR26, GPR68, GPRIN1, GPSM1, GRB14, GRIA4, GRIK1, GRIK3, GRIN2A, GRIN3A, GRIP2, GRK2, GRK3, GRM1,
GRM2, GRP, HAPLN4, HCN1, HDAC9, HDC, HDGFL1, HECW1, HLF, HMGCR, HMGCS1, HNF4A, HPCAL1, HR, HRK, HS3ST2, HS3ST4, HS6ST3, HSD17B13, HSPB3, HTR1A, HTR2A, HTR3B, HTR7, ID2,
IFITM10, IGLON5, IGSF21, IGSF9B, IL12RB2, IL1RAPL2, ILDR2, INKA2, INPP5J, IPCEF1, IQSEC1, IQSEC3, IRAG2, ISLR, ITGA9, KALRN, KCNA2, KCNAB3, KCNB2, KCNC1, KCNC2, KCNC3, KCNC4, KCNH3, KCNH5,
KCNIP3, KCNJ3, KCNJ6, KCNJ9, KCNK12, KCNK9, KCNMB2, KCNMB4, KCNN1, KCNN2, KCNS1, KCNS2, KCNT1, KCNT2, KCNV1, KHDRBS3, KIAA0408, KIAA1549, KIAA1549L, KLC1, KLC2, KLHL14, KLHL38, KLK5, KLK7,
KMO, KNDC1, KNG1, KRT17, KRT33A, KRT83, LANCL3, LBHD2, LCN15, LCN8, LDB2, LIMK1, LIN7A, LINC02210-CRHR1, LINGO1, LMO4, LMTK1, LRFN1, LRFN2, LRFN4, LRFN5, LRRC2, LRRC38, LRRC39, LRRC4,
LRRK1, LSM11, LY6D, LYNX1, LYNX1-SLURP2, LYPD8, MADD, MAEL, MAMDC2, MAN1C1, MAP1B, MAP4K2, MAPK10, MAPK8, MAS1, MAST1, MB21D2, MCHR1, MEF2C, MEI1, MEIS3, MEIS3P1, MEIS3P2, MET, METTL21C,
MIAT, MIR124-1HG, MKX, MLIP, MLXIPL, MPND, MPPED1, MROH1, MSMO1, MTCL1, MTX2, MYBPC2, MYBPHL, MYH7B, MYLK3, MYO15A, MYO16, MYO5B, MYOM2, MYRIP, N4BP3, NANOS3, NCALD, NECAB3, NECTIN1,
NECTIN3, NEFH, NEK2, NELL1, NELL2, NEURL1B, NEUROD1, NEUROD2, NEUROD6, NGB, NIPAL2, NKAIN2, NKD2, NLK, NOS1AP, NOVA1, NPAS1, NPM2, NPM3, NPPA, NPTX1, NPTXR, NREP, NRN1, NRXN1,
NRXN2, NSMF, NT5DC3, NTNG1, NTNG2, NUAK1, NUDT4, NWD2, OLFM1, OPCML, OPN3, OSBPL10, OSBPL1A, OSBPL3, OSR1, OTOGL, OVOL2, OXR1, P2RX2, P2RX6, PAH, PAK1, PANK1, PANX2, PAPPA2,
PAQR4, PAX7, PCDH19, PCDH7, PCDHA5, PCSK1, PDE1A, PDIA2, PDZRN4, PEX5L, PGP, PHOSPHO1, PIK3C2G, PIK3R1, PIP4K2C, PIP5K1B, PIP5K1C, PIP5KL1, PKD1, PKD2L1, PKDCC, PKNOX2, PKP1, PKP3, PLCH2,
PLCXD3, PLEKHD1, PLPP7, PLS1, PLXNA1, PNMA3, PNMA8B, POPDC3, POSTN, POU6F2, PPEF1, PPFIA3, PPFIBP1, PPL, PPM1E, PPM1H, PPP1R14C, PRCD, PRDM8, PREP, PRKAR1B, PRKCE, PRKG2, PRSS1, PRSS12,
PRSS16, PRSS2, PRSS3, PRSS3P2, PSMG3, PTER, PTGER3, PTH2R, PTPN3, PTPN4, PTPRK, PTPRT, PTPRU, PVALB, PWWP3B, QPCT, QTMAN, R3HDM1, RAB15, RAB33A, RAB37, RAB6B, RAC3, RAD51AP2, RANBP17,
RAP1GAP2, RASGRF1, RASGRF2, RASL10A, RASL11B, RBBP8NL, RBFOX3, RET, RETREG1, RFTN1, RGS4, RGS6, RHBDL1, RHBDL3, RHEBL1, RHOBTB1, RIMBP2, RIMS1, RIMS3, RNF182, ROS1, RPRM, RSPO2, RSPO3, RTBDN,
RTKN2, RTN3, RTN4R, RTN4RL1, RTN4RL2, RTP1, RUNDC3A, RUSC1, RXFP1, SATB1, SATB2, SBF1, SBK1, SC5D, SCN1B, SCN3B, SCRT1, SCRT2, SCTR, SDR16C5, SEC14L5, SEC16B, SEMA3C, SEMA4F, SEMA5B,
SEMA7A, SEPTIN6, SERPINF1, SERPINI1, SERTM1, SEZ6L, SFRP2, SFTPA1, SFTPA2, SGCG, SH2D1B, SH2D3C, SH3GL2, SH3GLB2, SHANK1, SHD, SHISA8, SHROOM2, SIDT1, SIN3B, SLC17A6, SLC17A7, SLC22A10, SLC22A14, SLC22A25,
SLC22A9, SLC25A22, SLC26A4, SLC27A2, SLC2A6, SLC30A3, SLC35D2, SLC38A8, SLC39A4, SLC44A5, SLC45A4, SLC46A2, SLC4A8, SLC5A11, SLC60A1, SLC67A1, SLC6A17, SLC6A7, SLC8A2, SLCO4C1, SLF1, SLIT1, SLITRK1, SLITRK4, SMYD1,
SMYD2, SNAP91, SNCB, SNX10, SOHLH1, SOSTDC1, SOWAHB, SP8, SPAG6, SPATS2, SPMAP2, SPMIP1, SPOCK1, SPTBN4, SPTSSB, SRCIN1, SRGAP3, SRRM4, SSBP3, SSTR1, SSTR3, ST3GAL6, ST6GAL2, ST8SIA5, STAC2,
STMN1, STMN2, STRIP1, STX19, STX1A, SULT4A1, SUSD5, SV2B, SYN1, SYNDIG1, SYNGR1, SYNGR3, SYNJ2, SYP, SYT1, SYT13, SYTL2, TAFA1, TAFA2, TBC1D24, TBKBP1, TBR1, TC2N, TDO2, TESPA1,
TFR2, TGFBR3L, THEMIS, THRB, TINAG, TIPE1, TLCD3B, TM2D3, TM6SF1, TMC3, TMEFF2, TMEM108, TMEM151B, TMEM169, TMEM178A, TMEM191B, TMEM191C, TMEM200A, TMEM200C, TMEM221, TMEM233, TMEM266, TMEM268, TMEM275, TMEM65,
TNFRSF18, TNNI3K, TNNT2, TOLLIP, TOX, TOX2, TP53I11, TPPP, TRHDE, TRIB3, TRIM3, TRIM36, TRIM54, TRIP13, TRO, TRPA1, TRPC5, TRPV6, TSHZ2, TSHZ3, TSPAN5, TTBK2, TTC39C, TTC9B, TUBA1B,
TUBA4A, TYRP1, UBAP1L, UBE2E2, UBE2QL1, UNC5A, USP43, UTS2R, VAMP1, VIP, VIPR2, VSNL1, VSTM2B, VSTM2L, VSTM5, VWA3A, VWA5B2, VWC2L, VXN, WNT2, WNT9A, XYLT1, YBX2, YPEL4, YWHAH,
ZBBX, ZBTB7C, ZDHHC14, ZDHHC22, ZFHX2, ZNF385B, ZNF488, ZNF697

Study: GSE129473
